Patient-Derived Hk-374 Radiation Onc201 GSE153982 1
Homo sapiens, Enrichr library RNAseq Automatic GEO Signatures Human

Study: GSE153982
Set type: genes differentially expressed between conditions of a GEO RNA-seq study

Up-regulated or higher (250):
ABCA1, ABCC3, ACP5, ACTA2, ACTG2, ADAM23, AKR1C1, AKR1C2, ALDH3A1, AMIGO2, APLP1, APLP2, APOE, ARHGAP22, ARL4C, B3GAT3, BAX, BCL2L1, BGLAP, BTG2, C1QTNF1, CCN2, CCN4, CCND1, CD59,
CD68, CD70, CDH13, CDKN1A, CEMIP, CERCAM, CES1, CHI3L1, CHPF, CHPF2, CHRNA9, CITED2, COL22A1, COL4A1, COL5A1, COL5A3, CPA4, CREG1, CTHRC1, CTSA, CTSB, CTSL, CXCL6, CYFIP2, DCBLD1,
DDB2, DKK3, DNER, DRAM1, DUSP4, DUSP6, ECM1, EDA2R, EDN1, EFNB1, ENC1, ENPP2, ESM1, F3, FAM43A, FAT3, FBXO22, FDXR, FHL2, FKBP10, FKBP1A, FN1, FST, FSTL3, FTH1,
FZD1, GAA, GADD45A, GALNT5, GALNT6, GAS6, GASK1B, GBA1, GDA, GDF15, GDF5, GLIPR1, GLMP, GPNMB, GPX3, GRN, H2AC6, H2BC12, H2BC5, HCN2, HHAT, HLA-DMA, HLA-DPA1, HMOX1, HTRA1,
IER3, IFI30, IGFBP1, IGFBP3, IGFBP4, IGFBP6, IL13RA2, IL1B, IL1RN, INHBA, INMT, INPP5D, IRS2, ISCU, ITGA11, ITGB3, ITGB5, KCNJ2, KCNN4, KDELR3, KIAA1671, KRT14, LAMA4, LAMB2, LAMC1,
LBH, LIF, LOX, LOXL4, LRP10, LRRC17, LTBP2, MAN2B2, MCFD2, MDGA1, MDM2, MEST, MFAP5, MFGE8, MFSD1, MIMS2, MMP1, MMP14, MMP2, MR1, MSLN, MT2A, MYBPH, MYL9, NDUFAF8,
NECTIN4, NID2, NMNAT2, NOMO1, NOMO2, NPTXR, NR4A2, NT5E, NTM, NTN4, OLFM2, OLFML2B, PAMR1, PAPPA, PBXIP1, PDK4, PHLDA3, PID1, PLAT, PLAU, PLBD2, PLD3, PLK2, PLK3, PLXNA2,
PLXNB2, POU2F2, PROCR, PRSS23, PTCHD4, PTGES, PTGS2, PTHLH, RASD1, RASD2, RDH10, REEP2, RETSAT, RGS4, RND3, RPS27L, RRM2B, S100A4, S100A6, SCG2, SCUBE3, SDC1, SELENOM, SEMA3C, SERINC2,
SERPINE1, SERPINE2, SESN1, SFRP1, SIL1, SIPA1L2, SLC12A4, SLC16A6, SLC17A5, SLC20A1, SLC7A8, SPARC, SPATA18, SPON2, SPP1, SRGN, SRPX2, SSR3, SUGCT, TAGLN, TCIM, TFPI2, TG, TGFA, TGFBI,
TGFBR2, TGM2, THBS1, THBS2, THBS3, THSD4, TIGAR, TIMP3, TM7SF3, TMEM158, TNFRSF10D, TOM1L2, TP53INP1, TPM1, TPP1, TRIM22, TRNP1, TSPAN10, VEGFC, VIPR1, WIPI1, XG, XPC, ZMAT3, ZNF469

Down-regulated or lower (250):
ACAT2, ADAM12, ADNP2, ALYREF, ANLN, ANP32A, ANP32B, APOBEC3B, ARHGAP11B, ARHGAP19, ARHGEF39, ARL6IP1, ARPIN, ASF1B, ASNS, ATAD2, AURKA, AURKB, AUTS2, BAHCC1, BCL9, BIRC5, BLM, BNIP3, BRCA1,
BUB1, BUB1B, C1orf21, CA9, CACYBP, CARHSP1, CBX2, CBX5, CCNA2, CCNB1, CCNB2, CCNF, CDC20, CDC25C, CDCA2, CDCA3, CDCA5, CDCA8, CDK1, CDKN2C, CENPA, CENPH, CENPI, CENPW, CEP55,
CHTF18, CIT, CKS1B, CKS2, COXFA4L2, CTD-2116N17.1, CTDSP2, DAZAP1, DBF4, DBF4B, DEPDC1B, DHFR, DIAPH3, DLGAP5, DPYSL3, DSCC1, DTL, ENO1, EPB41L2, ERN2, ESPL1, ETS1, EXOSC8, EZH2, FAM111A,
FANCD2, FANCG, FANCI, FEN1, FGF11, FIRRM, FOXM1, GEM, GINS1, GINS4, GLI3, GOLGA2P7, GPSM2, GTSE1, H1-10, H2AX, H2AZ1, H2AZ2, HASPIN, HDAC4, HJURP, HK2, HMGB1, HMGB2, HMGB3,
HMGN2, HNRNPA1, HNRNPA2B1, HNRNPD, HNRNPK, HNRNPM, HNRNPU, ILF3, INCENP, IQGAP3, JADE2, KDM3B, KIF11, KIF18B, KIF20A, KIF20B, KIF22, KIF23, KIF24, KIF2C, KIF4A, KIFC1, KNSTRN, KPNA2, LBR,
LDHA, LIG1, LMNB1, LMNB2, MAD2L1, MCM4, MCM7, MCM8, MEIS2, MELK, MKI67, MYBL2, MYH10, NASP, NCAPD2, NCAPD3, NCAPG, NCAPG2, NCAPH, NDC80, NEIL3, NEK2, NEMP1, NET1, NHSL1,
NRGN, NRM, NSD2, NUF2, NUP205, NUSAP1, OIP5, PAICS, PARP1, PARP2, PARPBP, PBX3, PCLAF, PCNT, PCSK9, PFKFB3, PFKFB4, PFKP, PGK1, PHF19, PHGDH, PIF1, PIMREG, PLK1, POC1A,
POLA1, POLE, PPFIA4, PRC1, PRR11, PSAT1, PSRC1, PTCH1, PTGES3, PTMA, PTTG1, RACGAP1, RAD51AP1, RAD54L, RBBP7, RBMX, RECQL4, RFC3, RFC5, RNASEH2A, RP11-673C5.1, RRM1, RRM2, RTTN, SACK1D,
SCARA3, SETD5, SFPQ, SHCBP1, SHMT2, SIN3A, SKA1, SKA2, SKA3, SLC6A6, SMC1A, SMS, SOX11, SOX2, SPAG5, SPC24, SPC25, SRGAP2, SRSF2, SRSF3, SRSF7, SSRP1, STIL, STMN1, SUN2,
SYNE3, TACC3, TCF19, TENM2, TICRR, TIMELESS, TK1, TMPO, TOP2A, TPI1, TPX2, TRA2B, TROAP, TRRAP, TSHZ1, TTK, TUBA1B, UBE2C, UHRF1, WDR62, WEE1, YEATS2, ZIC1, ZNF395, ZWINT
